Organism: Homo sapiens
Source: Harmonizome dataset LINCS L1000 CMAP Signatures of Differentially Expressed Genes for Small Molecules
Set type: small molecule perturbation
Association: gene-small molecule associations by differential expression of gene following small molecule perturbation
Measurement: gene expression by L1000 assay

Increased expression (58):
- CAV1 (caveolin 1)
- KIF2C (kinesin family member 2C)
- CAV2 (caveolin 2)
- CYP1B1 (cytochrome P450 family 1 subfamily B member 1)
- CXCL13 (C-X-C motif chemokine ligand 13)
- AMFR (autocrine motility factor receptor)
- G0S2 (G0/G1 switch 2)
- GPM6B (glycoprotein M6B)
- CLIC3 (CLIC family member 3)
- DUSP6 (dual specificity phosphatase 6)
- RND3 (Rho family GTPase 3)
- TUBA1A (tubulin alpha 1a)
- HDGFL3 (HDGF like 3)
- EFEMP1 (EGF-like fibulin extracellular matrix protein 1)
- NOTCH2NLA (notch 2 N-terminal like A)
- BZW2 (basic leucine zipper and W2 domains 2)
- FSTL1 (follistatin like 1)
- MNAT1 (MNAT1 component of CDK activating kinase)
- CCL21 (C-C motif chemokine ligand 21)
- HPRT1 (hypoxanthine phosphoribosyltransferase 1)
- TCF4 (transcription factor 4)
- ADH1B (alcohol dehydrogenase 1B (class I), beta polypeptide)
- ID1 (inhibitor of DNA binding 1)
- NR3C1 (nuclear receptor subfamily 3 group C member 1)
- CYP4B1 (cytochrome P450 family 4 subfamily B member 1)
- TAGLN (transgelin)
- GRB14 (growth factor receptor bound protein 14)
- FERMT2 (FERM domain containing kindlin 2)
- NMT2 (N-myristoyltransferase 2)
- SMAD7 (SMAD family member 7)
- ABCA8 (ATP binding cassette subfamily A member 8)
- DUSP10 (dual specificity phosphatase 10)
- QKI (QKI, KH domain containing RNA binding)
- CSRP2 (cysteine and glycine rich protein 2)
- EFNB2 (ephrin B2)
- EGR1 (early growth response 1)
- 1060P11.3
- FEZ2 (fasciculation and elongation protein zeta 2)
- TSPAN13 (tetraspanin 13)
- GULP1 (GULP PTB domain containing engulfment adaptor 1)
- MARCKS (myristoylated alanine rich protein kinase C substrate)
- TM7SF2 (transmembrane 7 superfamily member 2)
- STC2 (stanniocalcin 2)
- SCGB2A2 (secretoglobin family 2A member 2)
- EZR (ezrin)
- CCDC92 (coiled-coil domain containing 92)
- SCAF4 (SR-related CTD associated factor 4)
- FHL1 (four and a half LIM domains 1)
- CD44 (CD44 molecule (IN blood group))
- TSPAN3 (tetraspanin 3)
- TOX3 (TOX high mobility group box family member 3)
- IGFBP7 (insulin like growth factor binding protein 7)
- ZNF274 (zinc finger protein 274)
- TMEM50A (transmembrane protein 50A)
- FABP4 (fatty acid binding protein 4)
- CLEC3B (C-type lectin domain family 3 member B)
- LMO2 (LIM domain only 2)
- BNIP3L (BCL2 interacting protein 3 like)

Decreased expression (61):
ABCG2, ABLIM1, ANPEP, APOBEC3B, APOL3, ARHGEF3, AZGP1, BCHE, BDH1, BHLHE41, CA12, CD200, CD74, CEACAM1, CLEC5A, COL1A1, COL6A2, CYTIP, DENND2B, FDFT1, FGFBP1, GABRE, GBP2, HAPLN1, HSPA8,
HSPB1, HSPB8, ICAM3, IFRD2, IL17RB, IL1R2, KIZ, KRT18, MAMLD1, MAPK13, MMP9, MSLN, NKX3-1, NR1H2, PDIA3, PLAC8, PRKCA, PRR5, PRUNE2, PTP4A3, RAD23B, RAP1GAP, SERPINA1, SERPINE2, SHB,
SLC26A2, SORBS3, SPON1, SPP1, SPRR3, ST14, TARP, TMEM158, TXNIP, VSIG4, WT1

Gene set: BRD-K54606188_(+)-JQ1_HEPG2_24_h_0.04_um
